Organism: Homo sapiens
Source: Enrichr library LINCS L1000 Chem Pert
Set type: genes differentially expressed after treatment with a drug or compound
Resource: https://clue.io/

Up-regulated or higher (145):
PID1, EDEM2, MS4A4A, BCL7C, NBR1, AGPAT4, MT1G, EDA, PPP2R5D, SLC17A7, BDH2, LAMP2, KRAS, GHR, CEP68, CHERP, GALR2, PTPRC, DNMT3L, NSUN6, EI24, MPIG6B, CALU, COPS7B, RENBP,
IGF2R, CTNNA1, GDF10, OGFRL1, ARHGAP28, ETV2, PLA2G2E, PDE3B, DSG2, PLS1, BBIP1, AURKA, CLU, CCNA2, HTR2C, TM4SF1, ATF5, ITGB4, CFH, FBXO24, FCGR2C, KATNA1, NPAS2, DPM2, NOTCH1,
PTMA, ZNF816, NOX4, MACROH2A1, DCTD, ECEL1, SPP1, BEST2, ATP6V0A1, MAP2K2, LOC145678, LETM1, KCNA3, CRISP1, FZR1, AKR1C3, RAB3GAP2, ZC3H7B, PDE6G, IGFALS, EDEM3, RPS16, PPP1R3D, LIMCH1, P4HA2,
XK, PIN1P1, CACNA1D, EID1, KDM4A, CDKN2D, SRCAP, CCND2, PLPBP, TDRD3, AKR1C2, FAM234B, CAPRIN1, NCR3, TF, COPZ1, ANP32A, ENSA, MIA2, TCP10L3, LMX1B, DST, NPM1, RMC1, ABCC6,
CEP85, CDK10, GUCY1B2, PKP3, DR1, DDX31, KAT8, CAPN1, DLGAP1, PMEPA1, GNG12, PPP6R1, ATP6V0A2, H2AX, ZNF586, PBX1, VWA7, MEIS3P1, ARHGEF18, COL1A1, COPS8, CRH, ZWILCH, WASHC3, EN2,
KDM6A, CCNA1, ADAM23, PTK2B, NEU2, ISG20L2, CHD5, NUSAP1, RASA1, ARHGDIA, HTR3A, DHX38, MTMR7, HAB1, GRK6, CCDC144A, BATF, LIG3, LHCGR, AOX1

Down-regulated or lower (124):
CYP1A1, DNAJC4, B3GALT1, HLA-DRA, PVRIG, CHD3, ELK4, PSMC6, DSP, SMNDC1, PLOD3, CHD4, GPR161, DIAPH2-AS1, ID2, FBLN2, HLF, DOK2, GCNT1, CD4, ZMYM2, CAPRIN1, ATP2A3, DUSP3, EXOSC4,
ARAP2, TOP2A, HLTF, TPD52L2, ZSCAN16, POP4, FGFR2, SHB, ADCY1, HHEX, TP53, DAXX, ATP6V1D, LINC01565, DEGS1, ARHGAP32, CLCA1, JMJD6, CHRNA4, EFCAB14, SLC25A46, ARRB2, MACF1, UTP25, RFX5,
ZC2HC1C, FBXO11, ALDOC, ATP2C1, TIMM17B, NUSAP1, PHGDH, ZYX, AARSD1, CASP10, USP14, TSPAN3, ASMT, AGK, EML3, GABRR2, SRC, DCAF7, CRYZ, CAPZB, HCG4, ZSCAN12, SATB1, ATG2B, MSH6,
SKIC2, CENPN, CALR, CDC14A, HADH, CNPY2, ZZEF1, BSPRY, AASDHPPT, AKAP13, BLCAP, MYL9, AMD1, FKBP4, ACTN4, BLK, ARHGAP35, COPB2, TMCO1, ALDOA, FAM13A, STAT5B, ADD3, FUBP1, CD3G,
FBRS, ARHGAP25, PIGB, DBP, MNAT1, CROCC, TCERG1, PUM2, ADGRE3, EIF4A1, HLA-DMA, CRYBB1, OXA1L, COA1, ATP9A, CADM4, GRB14, TRAPPC6A, ATXN7L1, ZPBP, ACTR5, DNAH17, GLOD4, CALML3

Gene list: CPC012 MCF7 24H-BRD-K68202742 (trichostatin a)-10.0
